Organism: Homo sapiens
Source: Enrichr library LINCS L1000 Chem Pert Consensus Sigs
Set type: genes differentially expressed after treatment with a drug or compound
Resource: https://maayanlab.cloud/sigcom-lincs/#/Download

Up-regulated or higher (245):
ABCA8, ABCB1, ACKR3, ADGRG6, ADGRL2, ADGRL4, ADH1B, ADIPOQ, AEBP1, AFP, AHNAK2, AKAP8, ALB, ALDH1A3, ANK2, APOA2, APOD, APOH, ARHGAP29, AURKB, AXL, AZGP1, AZU1, BCHE, BICC1,
BICD2, BOP1, BTBD3, CA12, CALCA, CALCB, CARD10, CASD1, CAVIN1, CAVIN3, CCL19, CCNF, CD1D, CD1E, CDA, CDC20, CDCA4, CDH19, CDSN, CDV3, CENPE, CHRDL1, CILP, CLC, CNDP2,
COL14A1, COL4A6, COL9A3, CRYBG1, CRYBG3, CSF2RB, CTPS1, CTSC, CTSG, CXCL12, CXCL14, CYP27B1, DBF4, DCLK1, DCT, DDX39A, DDX3Y, DEGS1, DKC1, DLC1, DNMT3A, DPT, DSC1, DSG1, DTYMK,
EDNRB, EIF1AY, EIF3B, ENPP2, EPB41L3, EPHX3, ESR1, EXOSC10, EXT1, F2RL1, FABP5, FBLN1, FGB, FGFR1, FLG, FN1, FRZB, FSTL1, FZD2, GAS2, GLDC, GNAL, GPX3, GRWD1, GSPT2,
GTSE1, HACD2, HAL, HAUS7, HELLS, HJURP, HMGB1, HMGB2, HNRNPA2B1, HNRNPAB, HNRNPD, HNRNPM, HSPA1A, IDE, IGFBP4, IMPA2, IRF4, ISOC1, ITIH5, ITSN1, JAG1, JMJD6, KCTD12, KDM5D, KRT1,
KRT18, KRT2, KRT8, LAMB1, LAPTM4B, LCE2B, LGALS4, LGR4, LSM5, LUC7L3, MCAM, MCM7, MFAP2, MFAP4, MGLL, MSANTD2, MTCL1, NAIP, NDN, NETO2, NOLC1, NOP56, NR2F6, NRP1, NUCLEOLIN,
NUDT9, NVL, ODC1, OLFML3, OSBPL11, P2RY14, PAFAH1B1, PAXIP1, PBX3, PCBP1, PCF11, PCNA, PELI1, PGAM1, PIEZO2, PIGB, PLA1A, PLCB4, PLK1, PLN, PMEL, PMP22, PNN, POLR3G, POSTN,
PPP1R1A, PPP4R1, PRDX2, PRPF3, PSMA7, PTGER3, PTPN13, PUF60, PXN, RAB38, RABEP2, RARRES2, RBM25, RBM26, RBM6, RIOX2, RPS4Y1, RUFY3, RUVBL1, S100A12, SCAF4, SCG2, SCGB2A2, SERPINB4, SETBP1,
SFRP1, SH3TC1, SLC20A1, SLC39A8, SLC3A1, SLC43A3, SLIT2, SLTM, SMTN, SORBS1, SORBS3, SOWAHC, SPAG5, SPINK5, SRM, TACC3, TAGLN, TBL1X, TCF7L1, TCN1, TERF1, TFDP1, TFF1, TFF3, TFPI2,
TGFBI, TGFBR2, TGFBR3, THAP11, TIMP3, TMEM131L, TNC, TNFRSF21, TTC39A, TUBB2B, TUBB4B, TUBGCP3, UGT2A3, USP9Y, XPO6, YBX1, ZBTB20, ZNF586, ZNF638, ZNF83

Down-regulated or lower (245):
IRF6, YPEL5, GRB7, KLHL24, GABRP, SNAP25, KRAS, ELOVL5, OXTR, GNAI1, FOXC1, MMP7, GFAP, NAMPT, DUOX2, CLDN7, EIF5A, CXCL3, KRT81, FOSB, EPS8, MLF1, DYNC1I1, GTF2B, RHOB,
DOK5, TOX, TRAPPC3, SCRG1, GYPC, MRPL40, UPK1B, DUSP6, CXCL2, LCN2, IQCK, EIF2S2, HMGCS2, CA8, MICB, KRT19, PRKACB, LETMD1, SLC25A14, CTNNB1, BAALC, NDUFB5, STK38L, IER5, ADM,
CBR3, CEMIP, PLPPR4, SIK1, TNFAIP2, NR2F1, SH3BGR, GPM6A, SAT1, GCLC, NMU, COL1A2, WASHC3, EFHD1, CCNG1, GANAB, ALCAM, ANXA1, DUSP2, CLDN10, NR1D2, COMT, IDH2, IFI6, SELENOF,
NUDT11, DMAC2L, MAX, NFIL3, AKR1C3, PLA2G2A, STEAP1, ZIC1, ALOX5, UCHL1, SOX9, PDCD6, KRT17, GABRA1, CYBRD1, TNFAIP3, TRIB2, TNFSF10, RUNX1, NEBL, HOPX, EMP1, TMEM106B, PRKCH, ERGIC3,
ABCC5, PIP5K1A, GRAMD2B, TMEM59, DNASE2, LMO4, IGBP1, PLSCR3, EFCAB11, TPGS2, ADH5, GPRC5B, PDE4B, RNASET2, CCNB1IP1, CSTB, CD55, LTF, CHMP5, MYBPC1, OPTN, NTS, JUNB, TSPAN6, SGCB,
GLUL, TM9SF3, PIGP, DEPP1, CHI3L2, BHLHE41, PRKAG1, WNT5A, DLG5, SRC, KLF2, FXYD5, AQP4, CCK, COG5, TARBP1, CYB561, CHST12, CLDN4, ARMCX3, RASL11B, TXNDC9, GJA1, PTX3, IFITM1,
ITGB4, SOD2, KRT7, ZC3H12A, GNG4, SLPI, CXCL8, MDK, STAR, ARL8B, SERPINB5, FTH1, ATP6V1C1, WFDC2, CYP1B1, ARHGEF3, TSC22D1, CDK14, ZFP36, AMDHD2, APOBEC3G, ACTA2, ENC1, NEU1, MUC5B,
HDGFL3, OAS2, CDKN1A, WIF1, RBBP4, EPHA4, SLC2A10, ZNF274, CYP1A1, CADPS2, MSMB, TMOD1, FGFR3, FGFR2, PEX11A, SRGAP3, TCEAL9, NXT2, EFR3A, PDP1, LAPTM5, TACSTD2, IL2RB, TMEM47, PBXIP1,
PEA15, NRN1, KDELR3, BBOF1, DDIT4, SPINK2, TAGLN2, CCL5, PARP8, RAD23B, GGH, DRC9, NUPR1, F3, KYAT3, CD83, CD44, CHPT1, IL2RG, APOL1, RTP4, IL6, SMYD2, POPDC3, DIO2,
NTRK2, USP18, PTPN4, TCEAL1, ZNF277, TMEM14A, ATF3, SLC2A5, TIMM9, CD52, DLK1, ACYP2, NEDD9, SLC15A2, VSNL1, PEG3, REEP5, SLC1A3, CTNNA2, ALDH5A1

Set: Ivabradine
